Organism: Homo sapiens
Source: Harmonizome dataset Tahoe Therapeutics Tahoe 100M Perturbation Atlas
Set type: drug perturbation
Association: gene-drug perturbation associations by differential expression of gene following drug perturbation
Measurement: gene expression by RNA-seq

Increased expression (100):
- PPP1R15A (protein phosphatase 1 regulatory subunit 15A)
- HNRNPA1 (heterogeneous nuclear ribonucleoprotein A1)
- KRT18 (keratin 18)
- PABPC1 (poly(A) binding protein cytoplasmic 1)
- HSP90AB1 (heat shock protein 90 alpha family class B member 1)
- VEGFA (vascular endothelial growth factor A)
- HYOU1 (hypoxia up-regulated 1)
- LYZ (lysozyme)
- ERRFI1 (ERBB receptor feedback inhibitor 1)
- SLC2A1 (solute carrier family 2 member 1)
- APLP2 (amyloid beta precursor like protein 2)
- PDIA4 (protein disulfide isomerase family A member 4)
- MYH9 (myosin heavy chain 9)
- PCBP2 (poly(rC) binding protein 2)
- ARGLU1 (arginine and glutamate rich 1)
- CANX (calnexin)
- MCL1 (MCL1 apoptosis regulator, BCL2 family member)
- SPCS2 (signal peptidase complex subunit 2)
- TPM3 (tropomyosin 3)
- EPS8L1 (EPS8 signaling adaptor L1)
- FNDC3B (fibronectin type III domain containing 3B)
- GPRC5A (G protein-coupled receptor class C group 5 member A)
- SPTBN1 (spectrin beta, non-erythrocytic 1)
- SRRM2 (serine/arginine repetitive matrix 2)
- TNIP1 (TNFAIP3 interacting protein 1)
- MSN (moesin)
- FLNA (filamin A)
- GCNT3 (glucosaminyl (N-acetyl) transferase 3, mucin type)
- NFE2L1 (NFE2 like bZIP transcription factor 1)
- EEF1G (eukaryotic translation elongation factor 1 gamma)
- SPTAN1 (spectrin alpha, non-erythrocytic 1)
- SUPT5H (SPT5 homolog, DSIF elongation factor subunit)
- CALR (calreticulin)
- KRT19 (keratin 19)
- NPM1 (nucleophosmin 1)
- VIM (vimentin)
- ANXA11 (annexin A11)
- NCOR2 (nuclear receptor corepressor 2)
- HNRNPR (heterogeneous nuclear ribonucleoprotein R)
- SEPTIN9 (septin 9)
- NUMA1 (nuclear mitotic apparatus protein 1)
- HNRNPA2B1 (heterogeneous nuclear ribonucleoprotein A2/B1)
- PLOD2 (procollagen-lysine,2-oxoglutarate 5-dioxygenase 2)
- BRD2 (bromodomain containing 2)
- EEF2 (eukaryotic translation elongation factor 2)
- TNS1 (tensin 1)
- RPL13A (ribosomal protein L13a)
- AARS1 (alanyl-tRNA synthetase 1)
- ATF4 (activating transcription factor 4)
- EIF4G1 (eukaryotic translation initiation factor 4 gamma 1)
- P4HB (prolyl 4-hydroxylase subunit beta)
- RPS3 (ribosomal protein S3)
- TMF1 (TATA element modulatory factor 1)
- PNN (pinin, desmosome associated protein)
- RPL21 (ribosomal protein L21)
- CYP3A5 (cytochrome P450 family 3 subfamily A member 5)
- LMO7 (LIM domain 7)
- GBE1 (1,4-alpha-glucan branching enzyme 1)
- RPL3 (ribosomal protein L3)
- EIF4B (eukaryotic translation initiation factor 4B)
- PGK1 (phosphoglycerate kinase 1)
- FOS (Fos proto-oncogene, AP-1 transcription factor subunit)
- ITPRID2 (ITPR interacting domain containing 2)
- HDGF (heparin binding growth factor)
- ACBD3 (acyl-CoA binding domain containing 3)
- DSPP (dentin sialophosphoprotein)
- CNOT12 (CCR4-NOT transcription complex subunit 12)
- RPL7 (ribosomal protein L7)
- FAM13A (family with sequence similarity 13 member A)
- PLK2 (polo like kinase 2)
- HIVEP2 (HIVEP zinc finger 2)
- SET (SET nuclear proto-oncogene)
- PLEC (plectin)
- FOSB (FosB proto-oncogene, AP-1 transcription factor subunit)
- MAPK6 (mitogen-activated protein kinase 6)
- LDHA (lactate dehydrogenase A)
- DDX3X (DEAD-box helicase 3 X-linked)
- DNAJC5 (DnaJ heat shock protein family (Hsp40) member C5)
- TSC22D2 (TSC22 domain family member 2)
- RPS18 (ribosomal protein S18)
- ANP32B (acidic nuclear phosphoprotein 32 family member B)
- TNFRSF21 (TNF receptor superfamily member 21)
- TUFT1 (tuftelin 1)
- RAD23B (RAD23 nucleotide excision repair protein B)
- KDM6A (lysine demethylase 6A)
- YME1L1 (YME1 like 1 ATPase)
- EIF3A (eukaryotic translation initiation factor 3 subunit A)
- SMAD3 (SMAD family member 3)
- KDM5C (lysine demethylase 5C)
- CLPTM1L (CLPTM1 like)
- GOLPH3 (golgi phosphoprotein 3)
- RNASE1 (ribonuclease A family member 1, pancreatic)
- OS9 (OS9 endoplasmic reticulum lectin)
- BNIP3L (BCL2 interacting protein 3 like)
- HNRNPUL2 (heterogeneous nuclear ribonucleoprotein U like 2)
- IER2 (immediate early response 2)
- SFPQ (splicing factor proline and glutamine rich)
- PPP6R1 (protein phosphatase 6 regulatory subunit 1)
- ST14 (ST14 transmembrane serine protease matriptase)
- RSRC2 (arginine and serine rich coiled-coil 2)

Decreased expression (100):
GAPDH, TPT1, FTL, RPLP1, ACTG1, HSPA5, RPL35A, RPS21, AHNAK, NF1, RPL34, ANXA2, RTN3, PAN3, RAD21, RPS6, SLC7A11, RPS24, SCD, LOC112694756, TXNRD1, TMEM123, CD2AP, RPS13, S100A10,
EXT1, TMSB10, ROCK2, PATJ, RPS8, RPS5, RPLP0, PTK2, PARP4, S100A6, SLC12A2, AGR2, RAB1A, ZBTB20, TAF1D, RPS19, AGAP1, IARS1, ASNS, CD55, ST3GAL1, NIPBL, RPS16, PNRC1, RPL27A,
EIF3H, ANKHD1, EPCAM, BPTF, ASTN2, HMGB1, NSMCE2, EPS8, GNAS, TMEM65, ELF2, N4BP2L2, ARL6IP1, RPL30, EXPH5, RPL8, KRT20, KDM3A, IGF2BP2, USP3, EIF4G3, TAS2R14, RPS23, CCSER1, RRBP1,
GCC2, RPL28, MAML3, MBD5, ARF1, HSP90B1, ZNF207, YWHAB, RHEB, RPL32, TMTC2, TRAPPC9, RPS11, H1-0, PRKN, MAP3K2, ARFGEF2, RPLP2, RPL31, AP2B1, MYO1D, AGO2, ABCC3, ITPKC, OGA

Gene set: Crizotinib (hydrochloride)_HT-29
Crizotinib (hydrochloride) perturbation in HT-29 cell line (Tahoe Therapeutics)
